# CPC009 A549 6H-BRD-K82580504-10.0

Organism: Homo sapiens
Source: Enrichr library LINCS L1000 Chem Pert
Set type: genes differentially expressed after treatment with a drug or compound
Resource: https://clue.io/

Up-regulated or higher (46):
AAK1, ADH5, ANP32A, AP2S1, AP3S2, APMAP, AQP1, ARHGAP25, ARID1A, ASPN, ASRGL1, C2CD5, C5, CAPN10, CASP10, CCDC33, CCDC40, CCL25, CD33, CD4, CDC14B, CDH3, CLBA1, COCH, CYP3A43,
DNTTIP2, DYRK1B, FAM13B, FBXL12, GNL2, GULP1, HESX1, HLA-DRA, HTR2C, HTR3A, NPAS2, NPRL3, NQO2, POU4F2, SLC5A6, SNCA, SOX11, TM4SF1, TMEM230, TRIM13, YWHAE

Down-regulated or lower (34):
- ALDOA (aldolase, fructose-bisphosphate A)
- ANXA11 (annexin A11)
- CD8A (CD8 subunit alpha)
- ASXL2 (ASXL transcriptional regulator 2)
- CD86 (CD86 molecule)
- PCM1 (pericentriolar material 1)
- DNAJC1 (DnaJ heat shock protein family (Hsp40) member C1)
- DKC1 (dyskerin pseudouridine synthase 1)
- GRIN1 (glutamate ionotropic receptor NMDA type subunit 1)
- CLEC1B (C-type lectin domain family 1 member B)
- GAS2 (growth arrest specific 2)
- APPBP2 (amyloid beta precursor protein binding protein 2)
- ALDH9A1 (aldehyde dehydrogenase 9 family member A1)
- DRAM1 (DNA damage regulated autophagy modulator 1)
- CEACAM5 (CEA cell adhesion molecule 5)
- ULK2 (unc-51 like autophagy activating kinase 2)
- CCND3 (cyclin D3)
- AHNAK (AHNAK nucleoprotein)
- IL6ST (interleukin 6 cytokine family signal transducer)
- FTSJ1 (FtsJ RNA 2'-O-methyltransferase 1)
- ALDH6A1 (aldehyde dehydrogenase 6 family member A1)
- CYP2E1 (cytochrome P450 family 2 subfamily E member 1)
- EBAG9 (estrogen receptor binding site associated antigen 9)
- PPWD1 (peptidylprolyl isomerase domain and WD repeat containing 1)
- DNASE1L1 (deoxyribonuclease 1 like 1)
- CADM4 (cell adhesion molecule 4)
- MELK (maternal embryonic leucine zipper kinase)
- CAPZA2 (capping actin protein of muscle Z-line subunit alpha 2)
- TRIB3 (tribbles pseudokinase 3)
- STAT3 (signal transducer and activator of transcription 3)
- VPS26C (VPS26 endosomal protein sorting factor C)
- EED (embryonic ectoderm development)
- SZRD1 (SUZ RNA binding domain containing 1)
- RNMT (RNA guanine-7 methyltransferase)
